Gene set: BRD-K56343971_PLX-4032_PL21_6.0_h_10.0_um
Species: Homo sapiens
Database: Harmonizome dataset LINCS L1000 CMAP Signatures of Differentially Expressed Genes for Small Molecules
Set type: small molecule perturbation
Association: gene-small molecule associations by differential expression of gene following small molecule perturbation
Measurement: gene expression by L1000 assay

Increased expression (82):
KYNU, TSC22D3, ADGRF5, PHGDH, GATA6, CGRRF1, CDKN1C, KIF20A, CCL4, FXR1, H2AC6, SIDT2, SLC7A7, H1-0, ATF4, SLC3A2, SLC1A4, ACSL1, DDIT3, PLAAT4, CTDSP2, ABHD4, CLU, MTSS1, WARS1,
EIF5, PLAAT3, TPP1, JADE2, TMT1A, LETMD1, SNHG32, PSPH, DDIT4, BANK1, MARCHF8, MYRF, RAB40B, PRSS21, WT1, S100A12, CTNNAL1, SLC7A5, TFRC, EGR1, AKR1C3, DUSP1, TRD, BTG2, TMPRSS3,
ASAH1, PNRC1, GALC, AARS1, AMDHD2, 1060P11.3, APLP2, CCL8, DNAJA3, MT1G, MAPKAPK3, TRIB3, TP53, HLA-DQA1, HBB, MNDA, ITGB5, SAT1, AGTR1, PCK2, NUPR1, RGS2, STC2, MICAL2, IL15,
DDC, FTH1, TXNIP, ITM2A, NIBAN1, ASNS, APOBEC3G

Decreased expression (53):
- ACAT2 (acetyl-CoA acetyltransferase 2)
- ADGRG6 (adhesion G protein-coupled receptor G6)
- AHNAK2 (AHNAK nucleoprotein 2)
- ANP32A (acidic nuclear phosphoprotein 32 family member A)
- ANXA1 (annexin A1)
- BASP1 (brain abundant membrane attached signal protein 1)
- CALR (calreticulin)
- CD9 (CD9 molecule)
- CDH1 (cadherin 1)
- CDH19 (cadherin 19)
- CHI3L2 (chitinase 3 like 2)
- CKAP4 (cytoskeleton associated protein 4)
- COL6A2 (collagen type VI alpha 2 chain)
- COL9A3 (collagen type IX alpha 3 chain)
- EBP (EBP cholestenol delta-isomerase)
- EDN3 (endothelin 3)
- F3 (coagulation factor III, tissue factor)
- FABP5 (fatty acid binding protein 5)
- FABP7 (fatty acid binding protein 7)
- FADS1 (fatty acid desaturase 1)
- FHL1 (four and a half LIM domains 1)
- GABBR2 (gamma-aminobutyric acid type B receptor subunit 2)
- GNAS (GNAS complex locus)
- GPRC5A (G protein-coupled receptor class C group 5 member A)
- GRWD1 (glutamate rich WD repeat containing 1)
- HMGCS1 (3-hydroxy-3-methylglutaryl-CoA synthase 1)
- HSPA1A (heat shock protein family A (Hsp70) member 1A)
- HSPA8 (heat shock protein family A (Hsp70) member 8)
- IDH2 (isocitrate dehydrogenase (NADP(+)) 2)
- INAVA (innate immunity activator)
- ITM2C (integral membrane protein 2C)
- KIAA0485
- LAPTM4B (lysosomal protein transmembrane 4 beta)
- LDHA (lactate dehydrogenase A)
- MBOAT7 (membrane bound acylglycerophosphatidylinositol O-acyltransferase MBOAT7)
- MREG (melanoregulin)
- MSMO1 (methylsterol monooxygenase 1)
- MTF2 (metal response element binding transcription factor 2)
- NAA15 (N-alpha-acetyltransferase 15, NatA auxiliary subunit)
- PLA2G2A (phospholipase A2 group IIA)
- PRMT1 (protein arginine methyltransferase 1)
- RBMS1 (RNA binding motif single stranded interacting protein 1)
- S100B (S100 calcium binding protein B)
- SDC1 (syndecan 1)
- SLC5A6 (solute carrier family 5 member 6)
- SLC75A1 (solute carrier family 75 member 1)
- SLPI (secretory leukocyte peptidase inhibitor)
- SQLE (squalene epoxidase)
- SRC (SRC proto-oncogene, non-receptor tyrosine kinase)
- TNC (tenascin C)
- UBE2S (ubiquitin conjugating enzyme E2 S)
- YWHAE (tyrosine 3-monooxygenase/tryptophan 5-monooxygenase activation protein epsilon)
- ZNF331 (zinc finger protein 331)
